# CPC019 PC3 6H-BRD-K99502566-10.0

Organism: Homo sapiens
Source: Enrichr library LINCS L1000 Chem Pert
Set type: genes differentially expressed after treatment with a drug or compound
Resource: https://clue.io/

Up-regulated or higher (28):
NPHP4 COPZ2 APOE NNT CRY2 LRPAP1 ACSBG1 VPS26C CDK17 ADH5 CEP85 COPZ1 ATF1 PTMA CRTC3 HAVCR1 HSD17B11 HDAC6 HNRNPH3 CA4 ASIC2 GBE1 IQCC CFAP68 CEBPD
ADM ETF1 SMNDC1

Down-regulated or lower (6):
- GP2 (glycoprotein 2)
- TERF2IP (TERF2 interacting protein)
- BAG3 (BAG cochaperone 3)
- ASGR2 (asialoglycoprotein receptor 2)
- CLEC16A (C-type lectin domain containing 16A)
- OXCT1 (3-oxoacid CoA-transferase 1)
